Gene list: Dlx3 Femur diaphysis knockout GSE53105
Species: Mus musculus
Database: Enrichr library RNA-Seq Disease Gene and Drug Signatures from GEO
Study: GSE53105
Set type: genes differentially expressed between conditions of a GEO RNA-seq study
Resource: http://www.ncbi.nlm.nih.gov/geo/

Up-regulated or higher (498):
Acin1 Aco2 Acp5 Acta1 Actb Actg1 Actn3 Actn4 Actr3 Ahnak Akr1a1 Alad Aldoa Alpl Amotl1 Anapc5 Ank Ank1 Ankrd13a Anp32b Anp32e Anxa1 Ap2m1 Aplp2 Apobec3 App
Aqp1 Arf1 Arhgdia Arhgef1 Arl6ip1 Arpc1b Arrb1 Atp1a1 Atp2a1 Atp2a3 Atp5f1a Atp5f1b Baz1b BC005537 Bgn Bmp1 Bmp3 Brd2 Bsg Btf3 Cadm1 Calm1 Calm2 Calm3 Calr
Calu Camp Canx Cap1 Caprin1 Capzb Casq1 Cbx3 Cbx5 Ccn4 Ccnd3 Ccnl2 Cct7 Cd24a Cd47 Cd63 Cd9 Cdh11 Celf1 Cfh Cfl1 Chd4 Chil3 Ckb Ckm
Clic4 Cltc Cnbp Col11a2 Col12a1 Col1a1 Col1a2 Col22a1 Col2a1 Col4a1 Col4a2 Col5a1 Col6a1 Col6a2 Copa Coro1a Cox4i1 Cp Cpe Cpox Cs Csde1 Csnk1a1 Cst3 Ctbp1
Ctdsp2 Ctnnb1 Ctsb Ctsd Ctse Ctsk Cwc22 Cxcl12 Nopchap1 Ddb1 Ddx17 Ddx39b Ddx3x Ddx5 Ddx6 Dek Des Dmp1 Dync1h1 E2f2 Eef1a1 Eef1b2 Eef1g Eef2 Ehbp1l1
Eif1 Eif3a Eif3b Eif4a1 Eif4a2 Eif4b Eif4g1 Eif4g2 Eif4h Eif5 Eif5a Elane Eno3 Enpp1 Ermap Ewsr1 Fap Fat1 Fgfr1 Flna Fn1 Fstl1 Fth1 Ftl1 Fus
G3bp1 Gapdh Gja1 Glrx5 Gm10182 Gm10275 GM10800 GM10801 Gm12918 Gm13394 Gm15459 Gm15500 Gm21596 Gm5641 Rps7-ps3 Gm9794 Gm9843 Gnai2 Gnas Gnb1 Gnb2 Gpc1 Gpx1 Grk2 Grn
Gsn Gtf2i H2-D1 H2-K1 H2az1 H3f3a H3f3b Hba-a2 Hbb-bs Hbb-bt Hdgf Hdlbp Hemgn Hexa Hipk1 Hk1 Hmbs Hmgb1 Hmgb2 Hnrnpa0 Hnrnpa1 Hnrnpa2b1 Hnrnpa3 Hnrnpab Hnrnpf
Hnrnph1 Hnrnpk Hnrnpl Hnrnpm Hnrnpu Hnrnpul1 Hnrnpul2 Hp1bp3 Hsp90aa1 Hsp90ab1 Hsp90b1 Hspa5 Hspa8 Hspd1 Hspg2 Huwe1 Ibsp Id3 Igfbp4 Iqgap1 Itgb1 Itgb3 Itm2b Kpnb1 Lamp1
Laptm4a Laptm5 Larp1 Lars2 Lasp1 Lbr Lcp1 Ldha Leng8 Lifr Lmnb1 Ltf Luc7l2 Luc7l3 Ly6e Lyz2 Maged1 Map4k4 Marcks Mat2a Maz Mbnl1 Mcm2 Mcm3 Mef2a
Mepe Metap2 Mki67 Mknk2 Mkrn1 Mlec Mmp14 Mmp9 Morf4l1 Mpo Mprip Mrc2 Mrfap1 Msl1 Msn mt-Atp6 mt-Co1 mt-Co2 mt-Co3 mt-Cytb mt-Nd1 mt-Nd2 mt-Nd4 mt-Nd5 Mxd4
Mybpc2 Myh1 Myh4 Myh9 Myl1 Mylpf Myl6 Myo10 Ncoa4 Neb Nedd4 Ngp Nisch Noct Nono Npm1 Ca2 Nrp2 Nucks1 Nucleolin Nudt4 Nxf1 Oaz1 Odc1 Ogdh
Ogt P4hb Pabpc1 Pabpc4 Pcbp2 Pdia3 Pdia6 Pfn1 Phex Phospho1 Picalm Gpi1 Pkm Plod2 Postn Ppia Ppp1ca Ppp1cb Ppp1cc Ppp1r9b Prdx2 Prg2 Prkar1a Prrc2a Psap
Ptbp1 Ptbp3 Ptgis Pth1r Ptma Ptp4a2 Ptp4a3 Ptpa Ptprs Pvalb Pygm R3hdm4 Rack1 Ran Rbbp4 Rbm3 Rbm39 Rcc2 Rcn3 Rhoa Rnf10 Rpl10 Rpl10a Rpl11 Rpl13
Rpl13a Rpl14 Rpl18 Rpl18a Rpl19 Rpl26 Rpl3 Rpl3-ps1 Rpl31 Rpl35a Rpl4 Rpl41 Rpl6 Rpl7 Rpl7a Rpl8 Rpl9 Rplp0 Rplp1 Rplp2 Rps10 Rps11 Rps12 Rps12-ps3 Rps13
Rps14 Rps15 Rps16 Rps16-ps2 Rps17 Rps18 Rps19 Rps2 Rps2-ps10 Rps2-ps13 Rps20 Rps23 Rps27a Rps3 Rps3a1 Rps3a2 Rps3a3 Rps4x Rps5 Rps6 Rps6-ps4 Rps8 Rps9 Rpsa Rrbp1
Rrm2 Rsrp1 S100a8 S100a9 Sdc3 Sdha Selenop Sema7a Serbp1 Serinc3 Serpine2 Serpinh1 Set Sf3b1 Sfpq Sh3bgrl Sh3pxd2a Slc25a3 Slc25a37 Slc25a4 Slc25a5 Slc29a1 Slc38a6 Slc4a1 Smarca4
Snrnp70 Son Sost Sp7 Sparc Spop Spp1 Sptan1 Sptb Srrm2 Srrt Srsf1 Srsf2 Srsf3 Srsf5 Srsf6 Ssr3 Ssrp1 Stmn1 Sun2 Tardbp Tcf3 Tcp1 Tfrc Thbs4
Timp2 Tkt Tln1 Tmbim6 Tmcc2 Tmed2 Tmem14c Tmpo Tmsb4x Tnc Tnnc2 Tnni2 Tnnt3 Tns3 Top2a Tpi1 Tpm1 Tpm2 Tpm3 Tpt1 Tpt1-ps3 Trim28 Tsc22d1 Ttn Tuba1b
Tubb5 Tubb4b Uba1 Ubb Ubc Ube2d3 Ube2s Ubtf Ucp2 Uhrf1 Unc5b Uqcrc1 Usp7 Vcp-rs Vdac1 Vdr Vim Wdr26 Wnk1 Ybx1 Ywhae Ywhaz

Down-regulated or lower (499):
Loxl2, Sfrp2, Ccr3, Igfbp6, Lmx1b, Gm6644, Med12l, Igkv8-19, Gm12286, Ciita, Gm15081, Ear10, Il11ra1, Itgb4, Igkv13-85, Ighv1-80, Lax1, Tgfbi, Mamdc2, Fgf18, Gm20662, Ccl21a, Gm14288, Pcdh20, Gm16581,
Mro, Gimap7, Cd300ld, Adh7, Nrk, Bcat1, Tnxb, Ighv1-26, Ppef1, Fndc1, Gfpt2, Rps13-ps1, Cnmd, Gm28042, Rab39a, Comp, Igkv8-18, Gm6563, Smim5, Cd209f, Sema3d, Gm8038, Akap5, Ighv4-1, Ighv5-17,
Gm28035, Myh7, Gm9522, Ighv1-25, Dglucy, Ighg2b, Lratd1, Itgbl1, Ric3, Gm44790, RP23-457I3, Mlip, Ogn, Pira2-ps2, Sptbn5, Gprc5b, Map3k19, Frmd3, Igkv1-122, Srp54a, Fam107a, Btnl2, Gfod1, Ccl27a, Col6a4,
Ccnb1ip1, BC049730, Cfd, Pira1, Mcpt4, Cd247, Lamc2, Lurap1l, Ighv5-6, Cd244a, Gm5389, Cyp2e1, Col4a5, Syn3, Igkv1-88, Thbs1, Ccn1, Klf15, Igkv10-96, Krt25, Gm28551, Lrrn1, Ifi205, Camk4, Gpr174,
Prss23, Abi3bp, Ighv6-3, Tgm1, Apol10a, Gm14681, Cd55b, Rps6kl1, Asprv1, Htra4, Arsi, Igkv16-104, Myo15b, Zfp831, GM14548, Gm20689, Igkv14-126, Ighv1-53, Prss53, Ppihl, Rnf17, Col23a1, Igkv1-135, Igkv6-15, Npy,
Pappa2, Srpx, Rbpjl, Prss35, Smoc2, Cacng7, Hmgb1-ps2, Igkv8-16, Cstdc4, Pilrb1, Ighg2c, St8sia1, Nat8f3, Znf41-ps, Cbx3-ps6, Nt5e, Mmp19, Hba-a1, Wnt7b, Igkv3-7, Fcer2a, Prrt2, Ighv1-66, Ighv4-2, Lum,
Gm3362, Plin4, Shisal1, Omd, C1s1, Gm6882, Spaca1, Igkv12-46, Ntrk2, Gm6682, Slc6a2, Ighv5-9-1, Apod, Shank1, Chrdl1, Zfp385b, Gm10297, Serping1, Gm14633, Klrb1c, Cd300e, Plekha7, Gcsam, Nr4a1, H2-M2,
Slc13a5, Gm37449, Cd209d, Ighv11-2, Kcnh1, Cxcl9, Ighv14-4, Gm4609, Ighv8-8, BC100530, Gm28437, Ighg3, Trnp1, Snap91, Ankrd6, Igkv6-14, Ubb-ps, Pcolce, Klhl29, Ighd, Slc1a3, Hapln1, Ighv7-1, Ankrd45, Serpina3g,
Ccn3, H2-Aa, Tnfaip6, Ighv1-85, Pdgfrl, Timd4, Ucma, Gm15421, Pdpn, Ranbp3l, Gm6829, Klhl38, Gnao1, Ccdc92b, Zfp457, Cer1, Rpl31-ps9, Gm21985, Aldh3b2, Plppr4, Sod3, Arfgef3, Igkv19-93, Ighv1-39, Gm4742,
Ppl, Matn3, Ccl6, Ccdc149, Vnn3, Slc7a2, Gm5909, Gem, Gm2223, AC168977, Lrig3, Gm11847, Cpxm2, Cd2, Rspo2, Tmem169, Ccr6, Cr2, Dtna, Ighv1-64, Scn3b, Olfml1, Zfp965, Kpna2-ps, Gvin1,
Iqcg, Impdh2-ps, Uchl1, Tnnc1, Gm8615, Col11a1, Ighv5-15, Lrrn4cl, Mgmt, Ncoa4-ps, Matn4, Col14a1, Apol11a, Klrc1, Caln1, Igkv10-94, Lilra6, Sp140l2, Sfrp1, Itm2a, Pcdhgb7, Cd226, Gm15573, Gm10775, Arxes2,
Scml2, AC133103, Gnai1, Tenm3, Cd8a, Edn1, Col27a1, Stfa2, C7, Gm12057, Kcna2, Gimap3, AI593442, Gpr50, Bmper, Fstl4, Fbln7, Fmo2, Traf1, Fcrl6, Fras1, H2-Ab1, Bpgm, Zfp600, Shroom2,
Igkv3-4, Nnat, Cdc50b, Slc26a7, Bank1, Calcr, A2m, H2-Ea, Prg4, Rsad1, AC132444, Zfp109, Mmp13, Nbl1, Serpinf1, Pira2-ps1, Trbc2, Crabp2, Igkv15-103, Sfrp4, Cd209g, Fgf10, Rpl30-ps10, Mgp, Msc,
Pck1, Igkv12-44, Scara5, Gm3555, Akap19, Iglc1, Entpd3, Spock1, Gm2541, Fetub, Sp110-ps1, Iglv1, Rps19-ps6, Kif26b, Boc, Col9a1, Gm2427, Mndal, Gm21874, Gm7609, Gm29718, AC125149, Gm9755, Kcne4, Tnnt1,
Astn2, Vipr2, Zbtb16, Gm6505, Rgs1, Serpina3c, Myoc, Gm2316, Mup10, Myl9, Iqgap2, Gm10705, Col3a1, Scd1, Ugt1a8, Slc7a8, Rnf207, Gm14584, Bglap2, Spock2, Olfm4, Col9a2, Ccl8, Ms4a4d, Ighv1-82,
Angptl7, Ighv6-6, Igkv6-13, Tbx4, H2-M9, Cpa3, Igkc, Igkv11-125, Tchh, Ms4a2, Fgf14, Eno2, Serpina3b, Lgals12, Gm16439, Sp140l1, Dusp1, Alms1-ps1, Fem1al, Krt71, Ighv2-9-1, Acvr1c, Trim17, Ptn, Gm6649,
Tmem200a, Gm14416, Mfap4, Asphd1, Gm10521, Igkv4-72, Sema3e, Vcp, Adh1, Gm7125, Adamtsl3, Igkv6-25, Pilrb2, Gbp8, Psenen-ps, Penk, Dlx3, Icos, Gm10171, Gm5586, Krt27, Gpc3, Fos, Cd8b1, Cma1,
Mpz, Tpsb2, Ankrd29, Gm11223, Dcn, Capn11, Gm3470, Slc35f2, Prelp, Epb41l3, Myl2, Fcmr, Rdh12, Apol8, Clec10a, Bnc2, Lyve1, Susd5, Gm4875, Col6a6, Aebp1, Col8a2, Cd74, Tbx5, Lsamp,
Gm13835, Pgbd5, Gpi-ps, Mfap5, Gm28036, Myl3, Medag, Tpsab1, Plin1, Csprs, Igkv6-23, Gm12174, Arl4d, Col10a1, Igkv6-17, Igkv5-39, Bend5, Amd-ps3, Kcnj15, Cd163, Apol11b, C2, Sphkap, Rasd1, Igf2,
Tnf, Gm14648, Ighv5-9, Tmem132c, Btg3, Jchain, Tmem255a, Slfn8, Mrap, BC021891, Cd3e, Cd3g, Gm12693, Gm5913, Sln, Stfa2l1, Igkv2-137, Col9a3, Fosb, Cidec, Rtn4r, Rps15a-ps8, Rps15a-ps5, Tub
